Gene list: CPC006 MCF7 24H-2-bromo-n-[3-(butyrylamino)phenyl]benzamide-10.0
Species: Homo sapiens
Database: Enrichr library LINCS L1000 Chem Pert
Set type: genes differentially expressed after treatment with a drug or compound
Resource: https://clue.io/

Up-regulated or higher (14):
ARHGAP26, ARID4B, EGFR, PMAIP1, PPP1R14B, SPICE1, TAFAZZIN, RETREG2, MYO1F, APOA1, ZNF148, PPP2R5D, PPID, PIP4K2A

Down-regulated or lower (7):
ARHGAP28, ATXN7L1, CA12, CMA1, CTBS, GPATCH8, SPDL1
